Organism: Homo sapiens
Source: Enrichr library LINCS L1000 Chem Pert
Set type: genes differentially expressed after treatment with a drug or compound
Resource: https://clue.io/

Up-regulated or higher (97):
- HEG1 (heart development protein with EGF like domains 1)
- CXCR4 (C-X-C motif chemokine receptor 4)
- THBS4 (thrombospondin 4)
- SPINT2 (serine peptidase inhibitor, Kunitz type 2)
- PSMB9 (proteasome 20S subunit beta 9)
- RAC2 (Rac family small GTPase 2)
- THBD (thrombomodulin)
- IFITM1 (interferon induced transmembrane protein 1)
- ANKRD36B (ankyrin repeat domain 36B)
- SERPINF1 (serpin family F member 1)
- PLVAP (plasmalemma vesicle associated protein)
- RHOV (ras homolog family member V)
- GUK1 (guanylate kinase 1)
- GGH (gamma-glutamyl hydrolase)
- CHEK1 (checkpoint kinase 1)
- MT1F (metallothionein 1F)
- ENOSF1 (enolase superfamily member 1)
- PRAME (PRAME nuclear receptor transcriptional regulator)
- SRPX (sushi repeat containing protein X-linked)
- IL6 (interleukin 6)
- LGALS3BP (galectin 3 binding protein)
- APLP2 (amyloid beta precursor like protein 2)
- STC1 (stanniocalcin 1)
- CSRP2 (cysteine and glycine rich protein 2)
- PLS3 (plastin 3)
- HTATIP2 (HIV-1 Tat interactive protein 2)
- ENPP2 (ectonucleotide pyrophosphatase/phosphodiesterase 2)
- FGFR3 (fibroblast growth factor receptor 3)
- TPGS2 (tubulin polyglutamylase complex subunit 2)
- TSPAN4 (tetraspanin 4)
- ITM2A (integral membrane protein 2A)
- GSTA1 (glutathione S-transferase alpha 1)
- COL6A1 (collagen type VI alpha 1 chain)
- ITGB2 (integrin subunit beta 2)
- RCAN1 (regulator of calcineurin 1)
- ATP6V0E2 (ATPase H+ transporting V0 subunit e2)
- COL18A1 (collagen type XVIII alpha 1 chain)
- CD3D (CD3 delta subunit of T-cell receptor complex)
- BEX3 (brain expressed X-linked 3)
- PCOLCE2 (procollagen C-endopeptidase enhancer 2)
- HDGFL3 (HDGF like 3)
- LAMP3 (lysosome associated membrane protein 3)
- CCN1 (cellular communication network factor 1)
- TFPI (tissue factor pathway inhibitor)
- CLU (clusterin)
- LEF1 (lymphoid enhancer binding factor 1)
- EPHX1 (epoxide hydrolase 1)
- GPNMB (glycoprotein nmb)
- MDFIC (MyoD family inhibitor domain containing)
- ADH1B (alcohol dehydrogenase 1B (class I), beta polypeptide)
- SCP2 (sterol carrier protein 2)
- GHR (growth hormone receptor)
- SFRP1 (secreted frizzled related protein 1)
- CCR7 (C-C motif chemokine receptor 7)
- SCD5 (stearoyl-CoA desaturase 5)
- RBP1 (retinol binding protein 1)
- TSPAN13 (tetraspanin 13)
- CYP1A1 (cytochrome P450 family 1 subfamily A member 1)
- ME1 (malic enzyme 1)
- COX7A2 (cytochrome c oxidase subunit 7A2)
- AQP1 (aquaporin 1 (Colton blood group))
- FABP4 (fatty acid binding protein 4)
- GPX3 (glutathione peroxidase 3)
- UQCR11 (ubiquinol-cytochrome c reductase, complex III subunit XI)
- FMO2 (flavin containing dimethylaniline monoxygenase 2)
- ATF3 (activating transcription factor 3)
- PRKCB (protein kinase C beta)
- TSPAN7 (tetraspanin 7)
- FOSB (FosB proto-oncogene, AP-1 transcription factor subunit)
- G0S2 (G0/G1 switch 2)
- RIDA (reactive intermediate imine deaminase A)
- CST7 (cystatin F)
- HOMER2 (homer scaffold protein 2)
- ATP6V1D (ATPase H+ transporting V1 subunit D)
- MGST3 (microsomal glutathione S-transferase 3)
- MAGEA12 (MAGE family member A12)
- MSX1 (msh homeobox 1)
- DUSP1 (dual specificity phosphatase 1)
- TUSC3 (tumor suppressor candidate 3)
- ACKR1 (atypical chemokine receptor 1 (Duffy blood group))
- COL2A1 (collagen type II alpha 1 chain)
- BEX1 (brain expressed X-linked 1)
- SLC75A1 (solute carrier family 75 member 1)
- KCNJ15 (potassium inwardly rectifying channel subfamily J member 15)
- SPARC (secreted protein acidic and cysteine rich)
- MXRA7 (matrix remodeling associated 7)
- GSN (gelsolin)
- RBP4 (retinol binding protein 4)
- EGR1 (early growth response 1)
- SELL (selectin L)
- FOLR1 (folate receptor alpha)
- NTS (neurotensin)
- CFD (complement factor D)
- ADD3 (adducin 3)
- CTSB (cathepsin B)
- FOS (Fos proto-oncogene, AP-1 transcription factor subunit)
- PCSK6 (proprotein convertase subtilisin/kexin type 6)

Down-regulated or lower (67):
SPINK1, HNMT, RAE1, CTBP2, FERMT1, TFAP2C, PEG10, TIPARP, ZDHHC6, CAB39, HOXA11, H2AX, RRM2, SMPDL3A, HOXA10, SSBP2, SLC38A2, CEACAM5, USP22, NUP62, NVL, TOX3, TIMM9, RIN2, ENC1,
BUB3, TMEM97, HBD, HSPA8, TMX4, SULF1, TACC2, SLC12A2, TOB2, CCNA2, BLCAP, IVNS1ABP, CHEK2, CCDC86, DDX3X, TUBB4B, RNPS1, CDC42EP3, RASA1, TXLNA, TRIM2, PCNA, AMIGO2, EHF, NOP56,
HMGB2, SCAND1, FOXO1, RAPGEF2, WASHC4, TMEM255A, PRKACB, XBP1, CHAC1, ATP1B1, MAFF, PDE4B, WSB1, KLK5, H1-0, NET1, CDC20

Set: LJP006 HT29 24H-alvocidib-10
